CPC014 MCF7 24H-s1095-10.0
Homo sapiens, Enrichr library LINCS L1000 Chem Pert

Set type: genes differentially expressed after treatment with a drug or compound
Resource: https://clue.io/

Up-regulated or higher (84):
- AOX1 (aldehyde oxidase 1)
- ARF6 (ARF GTPase 6)
- ARHGDIA (Rho GDP dissociation inhibitor alpha)
- ATP6V0A1 (ATPase H+ transporting V0 subunit a1)
- BNIP3 (BCL2 interacting protein 3)
- CALU (calumenin)
- CAPG (capping actin protein, gelsolin like)
- CAPN1 (calpain 1)
- CCDC144A (coiled-coil domain containing 144A)
- CCNA2 (cyclin A2)
- CCND2 (cyclin D2)
- CDK10 (cyclin dependent kinase 10)
- CEP164 (centrosomal protein 164)
- CEP68 (centrosomal protein 68)
- CLASP2 (cytoplasmic linker associated protein 2)
- CLCN7 (Cl-/H+ antiporter 7)
- CLU (clusterin)
- CNPPD1 (cyclin Pas1/PHO80 domain containing 1)
- COPS7B (COP9 signalosome subunit 7B)
- COPS8 (COP9 signalosome subunit 8)
- CRH (corticotropin releasing hormone)
- CRYGB (crystallin gamma B)
- CS (citrate synthase)
- DST (dystonin)
- DTL (denticleless E3 ubiquitin protein ligase adapter)
- DTX2 (deltex E3 ubiquitin ligase 2)
- ECEL1 (endothelin converting enzyme like 1)
- EDA (ectodysplasin A)
- ELP4 (elongator acetyltransferase complex subunit 4)
- ENDOU (endonuclease, poly(U) specific)
- ENSA (endosulfine alpha)
- ETV2 (ETS variant transcription factor 2)
- FBXO24 (F-box protein 24)
- FRS2 (fibroblast growth factor receptor substrate 2)
- GHR (growth hormone receptor)
- GOLGA2 (golgin A2)
- GRK6 (G protein-coupled receptor kinase 6)
- HMGXB4 (HMG-box containing 4)
- ID4 (inhibitor of DNA binding 4)
- IFT122 (intraflagellar transport 122)
- IGF1R (insulin like growth factor 1 receptor)
- ITGA4 (integrin subunit alpha 4)
- KAT8 (lysine acetyltransferase 8)
- KATNA1 (katanin catalytic subunit A1)
- KCNA3 (potassium voltage-gated channel subfamily A member 3)
- KCNF1 (potassium voltage-gated channel modifier subfamily F member 1)
- L1CAM (L1 cell adhesion molecule)
- LHCGR (luteinizing hormone/choriogonadotropin receptor)
- LIMK2 (LIM domain kinase 2)
- LIN7A (lin-7 cell polarity scaffold A)
- LMX1B (LIM homeobox transcription factor 1 beta)
- MAP2K2 (mitogen-activated protein kinase kinase 2)
- MEIS3P1 (Meis homeobox 3 pseudogene 1)
- MIA2 (MIA SH3 domain ER export factor 2)
- MT1G (metallothionein 1G)
- MTMR7 (myotubularin related protein 7)
- NBR1 (NBR1 autophagy cargo receptor)
- NCK1 (NCK adaptor protein 1)
- NCR3 (natural cytotoxicity triggering receptor 3)
- NEU2 (neuraminidase 2)
- NFIB (nuclear factor I B)
- NOP14-AS1 (NOP14 antisense RNA 1)
- NPM1 (nucleophosmin 1)
- NTRK2 (neurotrophic receptor tyrosine kinase 2)
- PBX1 (PBX homeobox 1)
- PKP3 (plakophilin 3)
- PLPBP (pyridoxal phosphate binding protein)
- PLS1 (plastin 1)
- PMEPA1 (prostate transmembrane protein, androgen induced 1)
- PNP (purine nucleoside phosphorylase)
- PPP2R5D (protein phosphatase 2 regulatory subunit B'delta)
- PPP6R1 (protein phosphatase 6 regulatory subunit 1)
- PRPF18 (pre-mRNA processing factor 18)
- PTK2B (protein tyrosine kinase 2 beta)
- RAB3GAP2 (RAB3 GTPase activating non-catalytic protein subunit 2)
- RASA1 (RAS p21 protein activator 1)
- REEP4 (receptor accessory protein 4)
- RENBP (renin binding protein)
- SLCO5A1 (solute carrier organic anion transporter family member 5A1)
- TCP11L1 (t-complex 11 like 1)
- TDRD3 (tudor domain containing 3)
- VCAM1 (vascular cell adhesion molecule 1)
- XK (X-linked Kx blood group antigen, Kell and VPS13A binding protein)
- ZNF83 (zinc finger protein 83)

Down-regulated or lower (89):
- AASDHPPT (aminoadipate-semialdehyde dehydrogenase-phosphopantetheinyl transferase)
- ACTB (actin beta)
- ACTN4 (actinin alpha 4)
- ADAM12 (ADAM metallopeptidase domain 12)
- ADAM5 (ADAM metallopeptidase domain 5 (pseudogene))
- ADCY1 (adenylate cyclase 1)
- ALDOC (aldolase, fructose-bisphosphate C)
- ALX3 (ALX homeobox 3)
- ANKRD55 (ankyrin repeat domain 55)
- ANXA5 (annexin A5)
- AP1M2 (adaptor related protein complex 1 subunit mu 2)
- APOOL (apolipoprotein O like)
- ARHGAP25 (Rho GTPase activating protein 25)
- ARRB2 (arrestin beta 2)
- ASB1 (ankyrin repeat and SOCS box containing 1)
- ASGR2 (asialoglycoprotein receptor 2)
- ATP2A3 (ATPase sarcoplasmic/endoplasmic reticulum Ca2+ transporting 3)
- ATP6V1D (ATPase H+ transporting V1 subunit D)
- B3GALT1 (beta-1,3-galactosyltransferase 1)
- BTC (betacellulin)
- C2CD2 (C2 calcium dependent domain containing 2)
- CACNA1I (calcium voltage-gated channel subunit alpha1 I)
- CACNA2D1 (calcium voltage-gated channel auxiliary subunit alpha2delta 1)
- CALML3 (calmodulin like 3)
- CAPZB (capping actin protein of muscle Z-line subunit beta)
- CASP1 (caspase 1)
- CASP2 (caspase 2)
- CASP3 (caspase 3)
- CD3G (CD3 gamma subunit of T-cell receptor complex)
- CD7 (CD7 molecule)
- CDC14A (cell division cycle 14A)
- CEP135 (centrosomal protein 135)
- CES3 (carboxylesterase 3)
- CHD3 (chromodomain helicase DNA binding protein 3)
- CHRNG (cholinergic receptor nicotinic gamma subunit)
- CLCA1 (chloride channel accessory 1)
- CNOT3 (CCR4-NOT transcription complex subunit 3)
- COPB2 (coat protein complex I subunit beta 2)
- CTNND1 (catenin delta 1)
- CYP1A1 (cytochrome P450 family 1 subfamily A member 1)
- DAXX (death domain associated protein)
- DEGS1 (delta 4-desaturase, sphingolipid 1)
- DNAH17 (dynein axonemal heavy chain 17)
- DNAJC4 (DnaJ heat shock protein family (Hsp40) member C4)
- DSCC1 (DNA replication and sister chromatid cohesion 1)
- DSP (desmoplakin)
- DUSP3 (dual specificity phosphatase 3)
- DUSP4 (dual specificity phosphatase 4)
- EFCAB14 (EF-hand calcium binding domain 14)
- ELK4 (ETS transcription factor ELK4)
- EVX1 (even-skipped homeobox 1)
- EXOSC2 (exosome component 2)
- FBRS (fibrosin)
- FBXO11 (F-box protein 11)
- FBXW7 (F-box and WD repeat domain containing 7)
- FN1 (fibronectin 1)
- FOS (Fos proto-oncogene, AP-1 transcription factor subunit)
- FTCD (formimidoyltransferase cyclodeaminase)
- GABRR2 (gamma-aminobutyric acid type A receptor subunit rho2)
- GFI1B (growth factor independent 1B transcriptional repressor)
- GIP (gastric inhibitory polypeptide)
- GLOD4 (glyoxalase domain containing 4)
- GNPAT (glyceronephosphate O-acyltransferase)
- GPR161 (G protein-coupled receptor 161)
- GUCY1A2 (guanylate cyclase 1 soluble subunit alpha 2)
- HCG4 (HLA complex group 4)
- HEG1 (heart development protein with EGF like domains 1)
- HLA-DMA (major histocompatibility complex, class II, DM alpha)
- HROB (homologous recombination factor with OB-fold)
- JMJD6 (jumonji domain containing 6, arginine demethylase and lysine hydroxylase)
- LINC01558 (long intergenic non-protein coding RNA 1558)
- ME2 (malic enzyme 2)
- MNAT1 (MNAT1 component of CDK activating kinase)
- MYL9 (myosin light chain 9)
- NOP14-AS1 (NOP14 antisense RNA 1)
- NOSIP (nitric oxide synthase interacting protein)
- NUSAP1 (nucleolar and spindle associated protein 1)
- OXA1L (OXA1L mitochondrial inner membrane insertase)
- PLK1 (polo like kinase 1)
- PUM2 (pumilio RNA binding family member 2)
- RFX5 (regulatory factor X5)
- RPN1 (ribophorin I)
- RTL10 (retrotransposon Gag like 10)
- SATB1 (SATB homeobox 1)
- SHB (SH2 domain containing adaptor protein B)
- STAT5B (signal transducer and activator of transcription 5B)
- TIMM17B (translocase of inner mitochondrial membrane 17B)
- TOP2A (DNA topoisomerase II alpha)
- WNT6 (Wnt family member 6)
